WH-4-023
Homo sapiens, Enrichr library Proteomics Drug Atlas 2023

Set type: proteins whose abundance changes after treatment with a compound
Resource: https://www.nature.com/articles/s41587-022-01539-0

Up-regulated or higher (150):
SDCBP, PLD1, CCDC158, TMEM106B, FGFBP1, MAP3K1, TM7SF2, PDLIM3, CLDND1, MVD, TNFRSF10D, SPINT2, RNF130, CDKN1A, PTPRB, UNC5B, ACAT2, DHCR7, TRIM2, PCSK9, F2, SLFN5, TJP3, CTSB, TNFSF9,
CALCOCO2, GRN, OSMR, F13A1, PCDHGA10, CD55, FGFR4, MSRB2, BMERB1, TMEM59, MFAP3, PLEKHB2, TAX1BP1, LSS, ALDOC, CCPG1, TMOD2, NEO1, KDELR1, MSMO1, HMGCS1, PRSS8, MPZL2, DGCR2, NDFIP2,
TMUB1, ERG28, APOE, LRP10, MMADHC, CTSL, CDKN1B, IDH1, PSAP, GDF15, NCOA4, SERPINB8, TNFRSF10B, LPIN1, ABHD2, YPEL5, ACSS2, PLD3, LDLR, SLC16A6, ITM2B, ARSG, PGPEP1, SC5D, CYP51A1,
GINM1, HMOX1, FDFT1, TSPAN3, INPP5J, APP, IGSF8, NBR1, FAT1, MFGE8, SERINC1, PCLO, PPP1R15A, ELOVL6, MFAP3L, TMEM135, IL6ST, BMPR1A, APLP2, MED12L, FBXL20, MVK, APOB, HBA1, FHIT,
PTPRS, RNF149, SQLE, PBXIP1, CHST7, DAP, PDCD4, TNFRSF1A, ENO1, SQSTM1, ACVR1B, FADS1, CYP1A1, HMGCR, SERINC3, PFKFB4, C1QTNF3, AREG, HGFAC, PTPRD, UGCG, LAPTM4A, SCD, TIMP3, ITM2C,
EMP3, CLSTN3, NPDC1, TGFBR1, SERINC5, ABHD3, DHRS2, PRXL2A, HSD17B7, ELF3, COL14A1, FN1, ARG2, IFNGR1, B4GALT5, MAP1LC3B2, IDI1, TNFRSF21, BMPR2, ADGRG1, TMEM248, NDFIP1, F5, NOTCH3, ATF3

Down-regulated or lower (148):
AEN, ALG8, ALKBH7, AMD1, AMOTL2, ANLN, ANTKMT, ARHGAP11A, ARHGAP19, ATAD2, ATAD5, AUNIP, AURKA, BCL2L12, BIRC5, BLM, BRCA1, BRIP1, BUB1, BUB1B, CBLC, CBX6, CCDC9B, CCNA1, CCNA2,
CCNB1, CCNB2, CCNE2, CCNF, CDC20, CDC6, CDC7, CDCA2, CDCA5, CDCA7, CDKN3, CENPE, CENPF, CHCHD4, CKAP2, CKAP2L, CLN5, CLSPN, COA5, CPA4, CTNNAL1, CUEDC2, DDN, DEPDC1, DEPDC1B,
DEPDC7, DIAPH3, DLGAP5, DNA2, DONSON, DTL, DUSP5, E2F2, ECT2, EGR1, ESCO2, ESPL1, EXO1, FAM111B, FBXO5, FNIP1, FOXM1, GMNN, GREB1L, GTSE1, HELLS, ID1, IER2, INCENP, IRX4,
JUNB, KIF11, KIF18A, KIF18B, KIF20B, KIF22, KIFC1, KNL1, KNSTRN, LRR1, MALSU1, MCM10, MCM8, MIS18BP1, MKI67, MLLT6, MRPS18C, MYC, NEIL3, NUSAP1, OBI1, ODC1, ORC6, PCLAF, PIEZO2,
PKMYT1, PLK1, PRR11, PSRC1, PTTG1, RAD51, RAD51AP1, RAD54B, RAD54L, RARA, RFWD3, RMDN2, RNF4, RPL23A, RPL29, RPS27A, RRM2, SACK1D, SASS6, SCARA3, SDHAF3, SELENOW, SGO2, SHCBP1, SKP2,
SLBP, SMTN, SPDL1, SYTL3, TACC3, TK1, TMEM63A, TNS4, TOP2A, TPGS2, TPX2, TYMS, UBE2C, UBE2S, UBE2T, UHRF1, USP37, VCF1, WDR76, ZBED2, ZNF296, ZNF567, ZWINT
